Gene set: CPC014 SKB 24H-s1475-10.0
Species: Homo sapiens
Database: Enrichr library LINCS L1000 Chem Pert
Set type: genes differentially expressed after treatment with a drug or compound
Resource: https://clue.io/

Up-regulated or higher (41):
- GUCY1B1 (guanylate cyclase 1 soluble subunit beta 1)
- C6orf62 (chromosome 6 open reading frame 62)
- ACAT2 (acetyl-CoA acetyltransferase 2)
- DNAJA2 (DnaJ heat shock protein family (Hsp40) member A2)
- EPB41L1 (erythrocyte membrane protein band 4.1 like 1)
- CA12 (carbonic anhydrase 12)
- BEX4 (brain expressed X-linked 4)
- C14orf93 (chromosome 14 open reading frame 93)
- LOXL1 (lysyl oxidase like 1)
- PMPCA (peptidase, mitochondrial processing subunit alpha)
- NPBWR2 (neuropeptides B and W receptor 2)
- DCAF6 (DDB1 and CUL4 associated factor 6)
- HUS1 (HUS1 checkpoint clamp component)
- ITGB3 (integrin subunit beta 3)
- DCAF11 (DDB1 and CUL4 associated factor 11)
- NPY4R (neuropeptide Y receptor Y4)
- NR2F6 (nuclear receptor subfamily 2 group F member 6)
- COX5A (cytochrome c oxidase subunit 5A)
- CTAGE11P (CTAGE family member 11, pseudogene)
- RARB (retinoic acid receptor beta)
- BNC2 (basonuclin zinc finger protein 2)
- PTK2B (protein tyrosine kinase 2 beta)
- EMC8 (ER membrane protein complex subunit 8)
- RTN3 (reticulon 3)
- EPS8 (EGFR pathway substrate 8, signaling adaptor)
- ST3GAL6 (ST3 beta-galactoside alpha-2,3-sialyltransferase 6)
- C11orf71 (chromosome 11 open reading frame 71)
- TMEM97 (transmembrane protein 97)
- ELAVL4 (ELAV like RNA binding protein 4)
- PNLIPRP2 (pancreatic lipase related protein 2 (gene/pseudogene))
- WIPF2 (WAS/WASL interacting protein family member 2)
- OPCML (opioid binding protein/cell adhesion molecule like)
- CCDC25 (coiled-coil domain containing 25)
- KAZN (kazrin, periplakin interacting protein)
- ALG6 (ALG6 alpha-1,3-glucosyltransferase)
- ATP6V0E1 (ATPase H+ transporting V0 subunit e1)
- DLGAP2 (DLG associated protein 2)
- HNRNPH2 (heterogeneous nuclear ribonucleoprotein H2)
- ABHD2 (abhydrolase domain containing 2, acylglycerol lipase)
- GNG5 (G protein subunit gamma 5)
- IQGAP1 (IQ motif containing GTPase activating protein 1)

Down-regulated or lower (46):
- ADK (adenosine kinase)
- ALDH7A1 (aldehyde dehydrogenase 7 family member A1)
- ALG12 (ALG12 alpha-1,6-mannosyltransferase)
- AP3S2 (adaptor related protein complex 3 subunit sigma 2)
- ARHGEF16 (Rho guanine nucleotide exchange factor 16)
- ATG3 (autophagy related 3)
- BAD (BCL2 associated agonist of cell death)
- BMP10 (bone morphogenetic protein 10)
- CA4 (carbonic anhydrase 4)
- CACNB1 (calcium voltage-gated channel auxiliary subunit beta 1)
- CAPN3 (calpain 3)
- CCDC144A (coiled-coil domain containing 144A)
- CCL18 (C-C motif chemokine ligand 18)
- CLDN15 (claudin 15)
- CPSF7 (cleavage and polyadenylation specific factor 7)
- CTTN (cortactin)
- CYP2A6 (cytochrome P450 family 2 subfamily A member 6)
- CYP51A1 (cytochrome P450 family 51 subfamily A member 1)
- DENND2D (DENN domain containing 2D)
- DMWD (DM1 locus, WD repeat containing)
- DNAI2 (dynein axonemal intermediate chain 2)
- DPP4 (dipeptidyl peptidase 4)
- FAM149B1 (family with sequence similarity 149 member B1)
- FAM153A (family with sequence similarity 153 member A)
- FOSL1 (FOS like 1, AP-1 transcription factor subunit)
- GABRR2 (gamma-aminobutyric acid type A receptor subunit rho2)
- GNA11 (G protein subunit alpha 11)
- GSTM1 (glutathione S-transferase mu 1)
- GTF3C2 (general transcription factor IIIC subunit 2)
- HDAC6 (histone deacetylase 6)
- HFE (homeostatic iron regulator)
- HLA-DMA (major histocompatibility complex, class II, DM alpha)
- KLHL26 (kelch like family member 26)
- LINC01565 (long independently transcribed non-coding RNA 1565)
- MYL9 (myosin light chain 9)
- PLS1 (plastin 1)
- PLSCR2 (phospholipid scramblase 2)
- PLSCR4 (phospholipid scramblase 4)
- PPP2R5D (protein phosphatase 2 regulatory subunit B'delta)
- RB1 (RB transcriptional corepressor 1)
- RITA1 (RBPJ interacting and tubulin associated 1)
- SH3BP5 (SH3 domain binding protein 5)
- SLC14A2 (solute carrier family 14 member 2)
- SLC29A1 (solute carrier family 29 member 1 (Augustine blood group))
- SLC38A6 (solute carrier family 38 member 6)
- XBP1 (X-box binding protein 1)
